Vilazodone
Homo sapiens, Enrichr library LINCS L1000 Chem Pert Consensus Sigs

Set type: genes differentially expressed after treatment with a drug or compound
Resource: https://maayanlab.cloud/sigcom-lincs/#/Download

Up-regulated or higher (246):
ABLIM1 ACOX2 ACSL3 ACTN1 AFP AGT AHSG AK4 ALDH3A1 ALDH5A1 ALDOA ALOX5AP ANXA3 APOA1 APOA2 APOH AREG ATP1A1 AUTS2 B3GNT2 BID BIN1 BSPRY BTG3 BZW1
CAPG CAPRIN1 CARMIL1 CBFB CCNB1IP1 CCNB2 CD52 CD74 CD82 CD99 CDC20 CDK1 CDS1 CEACAM6 CENPF CEP70 CFAP298 CHI3L1 CIAO3 CKB CKS2 CLDN1 CLEC11A CLEC5A COBLL1
CRABP2 CRYBG1 CRYL1 CSTA CTDSPL CTSV CTSZ CXCL8 CYCS CYP51A1 DAD1 DBT DCBLD2 DEFB1 DHCR24 DHCR7 DHRS3 DLGAP5 DYNC1I2 E2F2 ECM1 EHBP1 EHF EML4 EMP1
ENDOD1 ENO2 EPB41L4B EPHX1 ESRP1 ETHE1 EXOC5 FABP1 FAM107A FAM171A1 FGFBP1 FN1 FOLR1 GALNT1 GALNT12 GAS1 GASK1B GDI2 GLUL GNA15 GOLM1 GPSM2 GPX1 GSTP1 HAT1
HAUS4 HLA-B HLA-DQA1 HLTF HSD11B2 IARS2 ID3 IDH2 IDI1 IFRD2 IGFBP2 IGFBP5 IL10RB IL1RN IRF6 ITGA6 ITIH2 KIF14 KIF1B KIF5C KLF9 KLHDC8A KLK10 KLK6 KRT5
KRT6B KYNU LAMA3 LAMP3 LAPTM5 LEF1 LMAN1 LMO4 LRIG1 LST1 LTF LY75 MAL MALL MAMLD1 MAP7 MAPK1 MDH1 MLLT11 MSMO1 MYB MYO5C NDFIP1 NDRG2 NEBL
NEK2 NFATC3 NGRN NINJ2 NPY NQO1 NR4A2 NRGN NRIP3 NRP1 NT5E NUSAP1 ODC1 OXA1L PBK PCYOX1 PGAM1 PGD PHLDA2 PI3 PIMREG PITX1 PKM PKP3 PLAU
PLAUR PLIN3 POLR1C PRNP PRRG4 PSD3 PSMB8 QDPR RAB23 RAB25 RBM47 RGCC RNASE6 RNF130 RNF141 RNF167 RNH1 RRM1 S100A14 S100A2 S100A7 S100A8 S100A9 SCD SCEL
SCG2 SCML1 SELENBP1 SELENOP SERPINA3 SERPINB2 SERPINH1 SH3YL1 SIK1 SIRT3 SLC1A1 SLC1A3 SLC2A3 SMARCA1 SMOX SNAP25 SPINK5 SPOCK2 SPP1 SPRR1B STEAP1 SUMO3 SVIL TERF2 TF
TGFBR2 TM4SF1 TMOD3 TNFAIP3 TPM4 TTC3 TUBA4A TUBB2A TUBB3 UEVLD UPF2 VSNL1 VTCN1 WASF2 YIPF5 YME1L1 YWHAH ZBTB16 ZFP36L2 ZFYVE21 ZNF185

Down-regulated or lower (244):
TRAPPC3 HCFC1R1 CCN3 EEF1A2 NLGN4X SCUBE2 SLC38A1 AXL PLXDC1 TWIST1 SEMA5A NTS RAB40B CHMP6 MYBL1 CXCL14 TAC1 FABP4 GSTM3 TNFRSF17 ADCY9 ARMC9 ISCU PDLIM5 ENPEP
NPIPB3 JCHAIN TFF1 DMXL2 TLR4 PDGFD CXCL2 SCAF4 SEMA6A GAREM1 SEZ6L2 LPCAT1 RTN2 ITIH5 ARMCX1 CXCL12 ASNS TFF3 TCF4 NPAS2 SOHLH2 CAPN6 AMIGO2 ACTG2 SUPV3L1
ISG15 FZD10 ACTC1 RGS5 SPATA20 JAM3 CDIPT DLC1 HMGN3 FGF13 MSMB PTP4A3 KANK1 PSMD4 CYBC1 MFAP3L CLEC3B OXTR NTAN1 ANXA10 TPBG HSPA8 SLC12A2 PRKAR2B CFHR5
FBXW12 PLEKHA5 ZNF804A PLAAT3 NBEA CPA3 CD302 COL6A2 ADGRF5 ELOB ELOVL4 TMEM176B GOLGA8A MAST4 GSPT2 PTEN TSC2 ITGB4 OGT DGKZ POLG2 CHST2 MME ITGB1BP1 RAB29
VCAM1 CYB5R1 PLK2 PTN CLGN ADH1B PLPP2 ADIRF FBLN2 MTCL1 REG3A OSBPL10 TOX GPER1 IL11RA FUT8 ITGA3 CD36 SH2B2 EHD3 SEPHS2 USP7 PLD3 RPS27L SCG5
PLAGL1 ACADVL MMP1 ZNF586 NPY1R FADS3 MEST NNMT GREM1 NELL2 STUB1 IKBKE NOTCH2NLA NPTX2 TXNIP PTHLH PSG5 INPP4A REG1A GUCY1A1 RUNX1T1 UCP2 AKAP12 HSD17B2 KDR
PLXNC1 SCN9A ALDOB DPP4 DEFA5 NID1 ANKRD36 PLPPR4 FOXF1 POLR3C SOD3 MEF2C HSPB8 DNAJA3 TBX3 SAMD4A GATA2 GUSB ISYNA1 GNG11 RABEP2 MPDZ EIF5A RGS13 PLIN2
TENT5C MSANTD2 CTSA GCH1 MAGEA3 SYNM MAGEA4 VPS13A LAMB2 CASP10 PIEZO2 TSPAN13 QSOX1 ADA RRBP1 ENTPD1 TRIM8 NME3 SPINK1 AOX1 NES DNAJB6 TIMP1 LDB2 WDR6
BEX1 FLNC MAP3K7CL TTC28 CFH ATP2A3 FXYD5 ASS1 PHC1 FKBP11 EDNRB FAM13B IFI6 PLAC8 GAL MAGEA6 MAGEA12 PPARG COL14A1 DCLK1 FRZB ZNF83 DNAJC12 PFDN4 FBN2
WASF1 VNN1 LGALS3BP MATN2 PLA2G2A TRIO AMPH STK10 PLCB1 LOXL2 MPPED2 SCD5 HEY1 TMEM176A SLC30A1 ARID4B CTSF CXCL13 DLK1
